Gene set: CPC009 A549 6H-BRD-K95138506-10.0
Species: Homo sapiens
Database: Enrichr library LINCS L1000 Chem Pert
Set type: genes differentially expressed after treatment with a drug or compound
Resource: https://clue.io/

Up-regulated or higher (144):
AASS, ABCA4, ABCF2, ACVR1, ADCY2, ADH5, ALX3, ANP32A, AP2S1, AP3D1, APBA1, APC, APC2, APOC4, ARHGAP19, ARHGAP22, ARIH1, ASGR2, ASRGL1, ATP1A1, ATP6V1E1, AURKA, BIRC2, BMP10, BMP3,
BRAP, BTF3P11, C19orf53, C1orf35, C2CD5, C5, CACNA1G, CBLL1, CCDC144A, CCDC181, CCNB2, CD300A, CD3E, CD4, CD40, CDC25B, CDC42EP1, CDH3, CDV3, CEBPE, CEP170, CEP57, CEP76, CEP83, CHRNA9,
CHUK, CLDN15, COLGALT2, COPZ2, CPD, CPN2, CROCC, CXCL9, CYP4A11, DCAF11, DCK, DHRS2, DRD2, DYNC2LI1, DYNLT1, EIF3M, EPOR, EPS8, EPS8L2, ERAL1, ERG, EZH2, FAIM, FBXL12, FGFR3,
FLJ42627, FOXG1, FOXRED2, GADD45B, GHITM, GHR, GRN, GSG1, GTF2H3, GYPA, H4C4, HEMK1, HNF4G, HNRNPL, HOMER2, HS3ST3A1, IFT122, IFT20, IL13RA1, ING1, ITFG2, ITGB3, KIR2DS5, KRT4, MAPRE3,
MNAT1, MPC2, NKAPD1, NOS3, NPBWR2, NPHP4, NR2F6, NRF1, NUP42, NUP93, PAX4, PLCE1, PLS1, PMP22, PMPCA, PNLIPRP2, PPARG, PSMB8, PTK2B, PUM2, RAP1GAP, REX1BD, RFX5, RHOV, RNASET2,
RPP38, SDHB, SFN, SIRT3, SLC14A2, SLC25A13, SLC27A3, SLC5A6, SNCA, ST3GAL6, STIMATE, TANK, TBXA2R, TCP11L1, TLCD3A, TRIM13, UBE2C, UGT8, ZC3H7B

Down-regulated or lower (65):
CNIH1, BNC2, ADRA1A, NQO2, DAXX, IL16, HLA-DRA, HAVCR1, ANXA2P2, DPYSL3, SSTR3, CD81, CREBL2, IFT81, AJAP1, ANKRD12, SLC22A1, SRC, NPR2, CACNA1I, CDC42, CYP3A43, CDC14B, MELK, ADAMTS7,
OGDH, PLEKHH3, SLC29A1, RPL18, STAT5B, CAPRIN1, ABCE1, LOC440434, HSPH1, ESRRA, KAZN, KDSR, PGRMC1, EGFR, SLC30A10, PKLR, CLN3, PLSCR2, CLN5, BTN3A3, STK39, ATP2B1, SNTB2, PLXNA1, EXOG,
CNTNAP2, GTF2E2, TFPI, CDK16, ATP5MJ, ALPG, ALDOA, GFI1B, APMAP, SIKE1, SRPK3, SOD2, CAMSAP2, SEC61A2, DTNA
